# Ivermectin_SW 1088

Organism: Homo sapiens
Source: Harmonizome dataset Tahoe Therapeutics Tahoe 100M Perturbation Atlas
Set type: drug perturbation
Association: gene-drug perturbation associations by differential expression of gene following drug perturbation
Measurement: gene expression by RNA-seq

Ivermectin perturbation in SW 1088 cell line (Tahoe Therapeutics)

Increased expression (100):
- COL6A3 (collagen type VI alpha 3 chain)
- COL5A1 (collagen type V alpha 1 chain)
- SND1 (staphylococcal nuclease and tudor domain containing 1)
- FNIP1 (folliculin interacting protein 1)
- MSN (moesin)
- ZC3HAV1 (zinc finger CCCH-type containing, antiviral 1)
- TNIP1 (TNFAIP3 interacting protein 1)
- SOD2 (superoxide dismutase 2)
- ANLN (anillin, actin binding protein)
- SUCO (SUN domain containing ossification factor)
- HUWE1 (HECT, UBA and WWE domain containing E3 ubiquitin protein ligase 1)
- RABGEF1 (RAB guanine nucleotide exchange factor 1)
- P4HA1 (prolyl 4-hydroxylase subunit alpha 1)
- AUTS2 (activator of transcription and developmental regulator AUTS2)
- MTREX (Mtr4 exosome RNA helicase)
- RINT1 (RAD50 interactor 1)
- SLC2A1 (solute carrier family 2 member 1)
- JARID2 (jumonji and AT-rich interaction domain containing 2)
- AVL9 (AVL9 cell migration associated)
- SPOCK1 (SPARC (osteonectin), cwcv and kazal like domains proteoglycan 1)
- LAMB1 (laminin subunit beta 1)
- MATR3 (matrin 3)
- NAV2 (neuron navigator 2)
- N4BP2L2 (NEDD4 binding protein 2 like 2)
- AKAP9 (A-kinase anchoring protein 9)
- CDK13 (cyclin dependent kinase 13)
- XPO1 (exportin 1)
- NR3C1 (nuclear receptor subfamily 3 group C member 1)
- GFPT1 (glutamine--fructose-6-phosphate transaminase 1)
- HNRNPC (heterogeneous nuclear ribonucleoprotein C)
- PDIA3 (protein disulfide isomerase family A member 3)
- COPA (coat protein complex I subunit alpha)
- SFPQ (splicing factor proline and glutamine rich)
- PPFIBP1 (PPFIB scaffold protein 1)
- HAPSTR1 (HUWE1 associated protein modifying stress responses)
- KMT2C (lysine methyltransferase 2C)
- APP (amyloid beta precursor protein)
- KANSL1 (KAT8 regulatory NSL complex subunit 1)
- LOC112694756 (uncharaterized LOC112694756)
- SON (SON DNA and RNA binding protein)
- FTH1 (ferritin heavy chain 1)
- HSPA9 (heat shock protein family A (Hsp70) member 9)
- DNPEP (aspartyl aminopeptidase)
- POT1 (protection of telomeres 1)
- PMM2 (phosphomannomutase 2)
- RBM33 (RNA binding motif protein 33)
- BLTP1 (bridge-like lipid transfer protein family member 1)
- IL6 (interleukin 6)
- BRIP1 (BRCA1 interacting DNA helicase 1)
- COL4A2 (collagen type IV alpha 2 chain)
- TMF1 (TATA element modulatory factor 1)
- NAMPT (nicotinamide phosphoribosyltransferase)
- HYOU1 (hypoxia up-regulated 1)
- IGFBP3 (insulin like growth factor binding protein 3)
- FMNL2 (formin like 2)
- EGR1 (early growth response 1)
- ZSWIM6 (zinc finger SWIM-type containing 6)
- ANKHD1 (ankyrin repeat and KH domain containing 1)
- TOP2A (DNA topoisomerase II alpha)
- ARFGEF1 (ARF guanine nucleotide exchange factor 1)
- CUL3 (cullin 3)
- HYCC1 (hyccin PI4KA lipid kinase complex subunit 1)
- PTGES2 (prostaglandin E synthase 2)
- SEMA3A (semaphorin 3A)
- GIGYF2 (GRB10 interacting GYF protein 2)
- FLNA (filamin A)
- WTAP (WT1 associated protein)
- ZCCHC7 (zinc finger CCHC-type containing 7)
- OSBPL8 (oxysterol binding protein like 8)
- ARFIP1 (ARF interacting protein 1)
- MARCHF7 (membrane associated ring-CH-type finger 7)
- TIMP2 (TIMP metallopeptidase inhibitor 2)
- C1D (C1D nuclear receptor corepressor)
- AP3B1 (adaptor related protein complex 3 subunit beta 1)
- SMG1 (SMG1 nonsense mediated mRNA decay associated PI3K related kinase)
- IFIT2 (interferon induced protein with tetratricopeptide repeats 2)
- TP53BP1 (tumor protein p53 binding protein 1)
- TMBIM6 (transmembrane BAX inhibitor motif containing 6)
- SPARC (secreted protein acidic and cysteine rich)
- RND3 (Rho family GTPase 3)
- TM9SF2 (transmembrane 9 superfamily member 2)
- SEC63 (SEC63 protein translocation regulator)
- DCAF7 (DDB1 and CUL4 associated factor 7)
- GPR107 (G protein-coupled receptor 107)
- LYSMD3 (LysM domain containing 3)
- CDK7 (cyclin dependent kinase 7)
- HLA-A (major histocompatibility complex, class I, A)
- NBAS (NBAS subunit of NRZ tethering complex)
- POLK (DNA polymerase kappa)
- COL6A1 (collagen type VI alpha 1 chain)
- LRRFIP1 (LRR binding FLII interacting protein 1)
- VMP1 (vacuole membrane protein 1)
- HDLBP (high density lipoprotein binding protein)
- KLHL7 (kelch like family member 7)
- SNRNP200 (small nuclear ribonucleoprotein U5 subunit 200)
- SLC41A2 (solute carrier family 41 member 2)
- MYADM (myeloid associated differentiation marker)
- NUS1 (NUS1 dehydrodolichyl diphosphate synthase subunit)
- EEF2 (eukaryotic translation elongation factor 2)
- NME7 (NME/NM23 family member 7)

Decreased expression (100):
- GAPDH (glyceraldehyde-3-phosphate dehydrogenase)
- MT2A (metallothionein 2A)
- TMSB10 (thymosin beta 10)
- VIM (vimentin)
- COL1A1 (collagen type I alpha 1 chain)
- CXCL8 (C-X-C motif chemokine ligand 8)
- EXT1 (exostosin glycosyltransferase 1)
- FTL (ferritin light chain)
- ENO1 (enolase 1)
- TIMP3 (TIMP metallopeptidase inhibitor 3)
- PLOD2 (procollagen-lysine,2-oxoglutarate 5-dioxygenase 2)
- ERO1A (endoplasmic reticulum oxidoreductase 1 alpha)
- CYP1B1 (cytochrome P450 family 1 subfamily B member 1)
- BNIP3L (BCL2 interacting protein 3 like)
- ITGA2 (integrin subunit alpha 2)
- CAV1 (caveolin 1)
- PGK1 (phosphoglycerate kinase 1)
- TGFBI (transforming growth factor beta induced)
- FAM13A (family with sequence similarity 13 member A)
- PSD3 (pleckstrin and Sec7 domain containing 3)
- AHNAK (AHNAK nucleoprotein)
- TPT1 (tumor protein, translationally-controlled 1)
- SERPINE1 (serpin family E member 1)
- TPM4 (tropomyosin 4)
- BHLHE40 (basic helix-loop-helix family member e40)
- COL1A2 (collagen type I alpha 2 chain)
- SERPINE2 (serpin family E member 2)
- H3-3B (H3.3 histone B)
- ERRFI1 (ERBB receptor feedback inhibitor 1)
- PTK2 (protein tyrosine kinase 2)
- HIPK2 (homeodomain interacting protein kinase 2)
- MT1X (metallothionein 1X)
- ADM (adrenomedullin)
- AGAP1 (ArfGAP with GTPase domain, ankyrin repeat and PH domain 1)
- TFPI (tissue factor pathway inhibitor)
- EFNA5 (ephrin A5)
- HSPA5 (heat shock protein family A (Hsp70) member 5)
- GLIS3 (GLIS family zinc finger 3)
- LOX (lysyl oxidase)
- ANXA2 (annexin A2)
- CD99 (CD99 molecule (Xg blood group))
- MICAL2 (microtubule associated monooxygenase, calponin and LIM domain containing 2)
- TXNIP (thioredoxin interacting protein)
- F3 (coagulation factor III, tissue factor)
- TUBB (tubulin beta class I)
- STC1 (stanniocalcin 1)
- KAZN (kazrin, periplakin interacting protein)
- RRBP1 (ribosome binding protein 1)
- TMEM158 (transmembrane protein 158)
- S100A9 (S100 calcium binding protein A9)
- RPL37A (ribosomal protein L37a)
- ACTG1 (actin gamma 1)
- COTL1 (coactosin like F-actin binding protein 1)
- PDE10A (phosphodiesterase 10A)
- STC2 (stanniocalcin 2)
- TXNRD1 (thioredoxin reductase 1)
- RBMS3 (RNA binding motif single stranded interacting protein 3)
- TRIO (trio Rho guanine nucleotide exchange factor)
- PRSS23 (serine protease 23)
- MEF2A (myocyte enhancer factor 2A)
- RAI14 (retinoic acid induced 14)
- DDIT4 (DNA damage inducible transcript 4)
- DLG1 (discs large MAGUK scaffold protein 1)
- S100A6 (S100 calcium binding protein A6)
- TMSB4X (thymosin beta 4 X-linked)
- EEA1 (early endosome antigen 1)
- UBR5 (ubiquitin protein ligase E3 component n-recognin 5)
- UGCG (UDP-glucose ceramide glucosyltransferase)
- YWHAB (tyrosine 3-monooxygenase/tryptophan 5-monooxygenase activation protein beta)
- ARRDC3 (arrestin domain containing 3)
- HIP1 (huntingtin interacting protein 1)
- SCD (stearoyl-CoA desaturase)
- DDX17 (DEAD-box helicase 17)
- TMOD3 (tropomodulin 3)
- CALU (calumenin)
- WDR26 (WD repeat domain 26)
- ADNP (activity dependent neuroprotector homeobox)
- GNAS (GNAS complex locus)
- H1-0 (H1.0 linker histone)
- PDPK1 (3-phosphoinositide dependent protein kinase 1)
- RPL32 (ribosomal protein L32)
- RPL15 (ribosomal protein L15)
- RPL35A (ribosomal protein L35a)
- CA12 (carbonic anhydrase 12)
- SEPTIN7 (septin 7)
- GPCPD1 (glycerophosphocholine phosphodiesterase 1)
- ANKRD28 (ankyrin repeat domain 28)
- ATXN1 (ataxin 1)
- IRF2BP2 (interferon regulatory factor 2 binding protein 2)
- LGALS1 (galectin 1)
- IKBIP (IKBKB interacting protein)
- ACBD3 (acyl-CoA binding domain containing 3)
- RPL4 (ribosomal protein L4)
- TANC2 (tetratricopeptide repeat, ankyrin repeat and coiled-coil containing 2)
- CD44 (CD44 molecule (IN blood group))
- FAM120B (family with sequence similarity 120 member B)
- ANKRD12 (ankyrin repeat domain 12)
- B4GALT5 (beta-1,4-galactosyltransferase 5)
- BIRC6 (baculoviral IAP repeat containing 6)
- RAB31 (RAB31, member RAS oncogene family)
